# Citrinin

Organism: Homo sapiens
Source: Enrichr library LINCS L1000 Chem Pert Consensus Sigs
Set type: genes differentially expressed after treatment with a drug or compound
Resource: https://maayanlab.cloud/sigcom-lincs/#/Download

Up-regulated or higher (248):
AADAC, ABCC2, ABCC3, ABCC4, ABHD4, ABHD6, ADGRG2, ADH5, AKR1B10, AKR1C1, AKR1C2, AKR1C3, ALDH3A1, ANGPT1, ANK2, ANKMY2, ANXA1, ANXA6, AOPEP, APOB, AQP3, ATF7IP, ATP2B4, BAG2, BAG3,
BCHE, BCL11B, BDNF, BEX1, BEX3, BST2, C1R, C1S, C2CD2, C7, CACYBP, CALCOCO2, CALML5, CAP2, CBR3, CCL21, CCNA1, CCND3, CD2, CD200, CD99, CES1, CFH, CHAC1, CHL1,
CHMP6, CITED2, CKB, CLEC11A, CLIP3, CNTN1, COL6A1, COL6A2, COL6A3, CPVL, CRAT, CRIP1, CRISP3, CSRP2, CST1, CTSA, CXCL12, DEFB1, DGKD, DKK1, DNAJA1, DNAJB1, DNAJB4, DNM1, DNM1L,
DRC9, DYNLL1, EFNB2, EGR1, EGR3, EPHX1, ETV1, F13A1, FAH, FGF13, FGL2, FLNC, FN1, FNBP1, FOS, FOSB, FOXD1, FSCN1, FST, FZD7, G6PD, GADD45B, GAREM1, GATM, GCLM,
GCNT3, GDI1, GEM, GGH, GLRX, GNAI1, GNG11, GPX3, GULP1, HACD1, HGF, HLA-DQA1, HMGCS1, HMOX1, HOXB2, HOXC6, HPGD, HSPA1A, HSPA6, HSPA8, HSPB8, HSPH1, HTRA1, ID2, IGFBP1,
IGFBP2, IGFBP5, IGHMBP2, IL13RA2, IL2RB, IL2RG, IL6R, IQGAP2, ITGAL, ITM2A, JMJD6, JPT1, KEAP1, KLF2, KLHL21, KRT16, KRT6A, KYNU, LAPTM4B, LMO4, LOXL1, LPAR1, LTBP3, LYPD1, LYPD3,
MAFB, MAP2, MDK, ME1, MFAP4, MKKS, MLLT11, MMD, MMP1, MMP10, MMP3, MN1, MOK, MS4A6A, MSRB1, NECTIN3, NEFM, NID2, NMT1, NPAS2, NQO1, NQO2, NR0B1, NRN1, NTS,
ODC1, PDGFC, PFN2, PHLDA2, PIR, PITPNC1, PLAAT3, PLAAT4, PLBD1, PLEKHO1, PLIN2, PMP22, POPDC3, PPP1R15A, PPP1R3C, PPP3CB, QPRT, REEP5, RGS2, RHCG, RIT1, S100A7, S100A9, SCML1, SELENOP,
SELENOW, SEMA4C, SERPINE2, SERPINH1, SERPINI1, SFN, SLC20A1, SLC2A4RG, SLC7A11, SLC7A7, SMAGP, SMOX, SNAI2, SNAP25, SPINK5, SPRR2B, SPRR3, SPRY4, SSBP2, STC1, STC2, STEAP1, TBX2, TCEAL9, TEX10,
TFPI, TFPI2, TGFBI, TM4SF1, TM4SF20, TMSB15A, TNC, TRIB2, TUBA4A, TUBB2A, TUBB3, TUBB4B, UCHL1, UGDH, WNT5A, WNT5B, WSB1, WT1, XCL1, ZIC1, ZNF423, ZNF589, ZSCAN18

Down-regulated or lower (248):
BCL2A1, DEK, TM7SF3, FABP4, NDUFA5, PTPRN2, HK2, WIF1, RGCC, IFITM1, TRIM22, MT1X, LMO3, TPD52, APOLD1, GRAMD2B, GPER1, MFSD6, CA4, TNFSF15, ICAM1, GOT2, MYB, SLC6A14, AGTR1,
CXADR, PTBP3, GDPD5, VAMP8, CFLAR, CLDN3, RELB, TGFBRAP1, SLC2A10, KCNQ1, PRPS2, COQ8A, FGFR2, TIGAR, ZNF652, CDH1, USP7, SPINK1, SCGB1A1, RAB11FIP1, MREG, RGS5, RUBCNL, ALCAM, KRT19,
ETS1, SDC4, BIRC3, BHLHE40, EPS8L2, DTX4, PPFIBP2, ESRP1, SCNN1A, KDR, CCP110, SLC34A2, WWC1, CTSK, EPCAM, MAP7, NFATC3, DCSTAMP, TFCP2L1, MARCKS, FOXO1, CHST15, CIAO3, SLC26A2, KLF5,
ENPP4, CDKN1B, FBP1, DLD, PROM1, ACKR3, PBX3, POGK, CASP2, CLDN7, CYP46A1, MT1E, IFIT5, ADAR, NFE2L3, QDPR, SLC12A2, LPL, SLC39A8, MME, IFIT1, C3, FZD6, ST14, SERINC5,
ERBB3, SCUBE2, TFF3, TCIM, SRI, ANXA3, INSIG1, FSD1, KRT7, ARFGEF2, STK10, NAV2, SH3YL1, MT2A, MT1HL1, SORL1, SLC25A37, ESR1, SESN1, UFM1, CDH5, NEDD9, ALDH5A1, SERPINA3, SEMA5A,
MECOM, AQP9, SWAP70, SPTBN1, ANOS1, AREG, MYBPC1, SFTPB, RPS6KA1, IFIH1, ZMAT3, CCL20, COL11A1, ENOPH1, EFR3A, TMEM123, TFF1, SLC7A5, NEBL, FXYD3, REL, POLR1C, CHI3L1, IRS2, EDN1,
CXCL3, EIF2S3, CTSH, ASCL1, PODXL, CHPT1, TACC1, MYBL1, PYCARD, TLR4, MYH10, ALOX5, ZFP36L2, GABRP, LYN, NFKBIA, FGFR3, RNF128, MAP3K5, IFIT3, TXNIP, PTCH1, LITAF, WEE1, OLFM4,
DRAM1, B4GALT1, EIF2AK2, DSP, IRF6, PPM1H, SFRP4, SOCS2, COL4A3, CNDP2, KCNJ15, GTF3A, TKTL1, GCA, EFEMP1, PEG10, GALNT3, E2F2, NTRK2, TNS3, TMT1A, OAT, CXCL2, CD81, SAV1,
AGPAT5, ARHGEF10, TMC5, ACSL1, ZNF185, TFAP2A, CCN2, MYO5C, EHF, NEK2, MT1H, PYROXD1, IFIT2, ORM1, F3, CD9, GPRC5A, CD93, GFOD1, CDS1, FZD5, NOTCH1, SLC2A5, GDE1, SPINT1,
SPINT2, MTCL1, EXPH5, TBC1D1, MT1G, SORD, BTG2, MBD2, CLDN8, LGALS4, RAB25, THBS1, PKP2, ADIPOQ, ST6GALNAC2, COBL, NPIPB3, MMP7, SLC39A6, TACSTD2, SLC44A4, CTNND1, GPRC5B
